ENO1
Homo sapiens, CM4AI KOLF21J CRISPRi Gene Perturbation Atlas, Harmonizome

Up-regulated genes (196):
FLRT3, TPSD1, TM4SF1, CTTN, MRLN, FPR2, SKOR1, CTAGE9, CIB3, HNF1A, ZACN, ZNF560, NUDCD2, SMG7, RTN4RL1, PCDHGB7, LIPK, DTWD1, SMIM23, REEP5, TRIM10, ANKRD66, ASGR2, BIRC3, CDHR5,
UROC1, PCP4L1, DCST1, MORC1, MINDY1, LIAT1, ALDH3B1, GPR52, PAX4, SLC22A11, TUBA3E, TSPAN8, SUGT1, BTC, DNAJC3, SLFN11, MS4A6E, POPDC2, CCDC187, PAX8, GNAT3, CASP4, PKP1, CXCL2, RAB6A,
NKX2-4, ZNF831, CD5, BCL2L15, GRAP2, GPR18, NT5C1B, KIF3A, PUSL1, INSM1, TRABD2B, H3-7, SYCP2, CFB, SPEM1, CCDC154, CCER2, NDRG1, ITPKA, TPM2, ANGPTL5, SPACA3, GLYATL1B, RFXAP, TRMT61B,
PCDHAC2, BTNL2, C2CD4A, GREM2, CRTAC1, NKAIN3, ZNF669, MFAP5, ITGAM, VCP, MYBPC1, BSX, SIX2, CHRND, CLIP4, HPCA, IL36R, PIP5K1B, ANO7, PRSS57, MYH8, HOXB3, FAM240A, IRF8, DIO1,
ARHGAP15, PRICKLE1, CALHM5, CLEC17A, GATA5, YES1, AIPL1, CYP1A2, TOPAZ1, ARR3, LPAR5, ICAM5, OAZ2, DMTN, SLC22A10, SHPK, MRPL15, TXNDC9, HPR, C9orf57, ZNF703, XPO6, AZIN2, TMPRSS15, RALGPS2,
SLC5A9, RHBDD2, NAA11, MROH6, MYF6, ADAD2, FOXG1, OPRL1, PDCD1LG2, ITGA11, MROH2A, UCN, CLCA1, GLP2R, ENTPD3, ALOX5AP, F2RL3, TMED1, FGD2, VWF, CELF3, SHISA3, KLHL36, MINAR2, MAMLD1,
H3C1, YIPF7, MMP20, GPR142, C9, TSHZ1, WEE2, TTC16, H1-8, TMEM132D, SPDL1, OR56A3, ACKR3, ATP10B, SRL, ELAVL4, GOLGA6C, SLC35F3, CRB1, IRX4, CABP5, CLEC14A, RPS4X, UBA52, PRKAG1,
UCP3, APLN, FUT3, SH2D1A, TRPV6, PLSCR2, SAMD11, AHDC1, CETP, MROH2B, DOK7, MMEL1, GPR150, MYEOV, VMO1, DHX37, REG1A, SSTR5, GBA3, ERICH4, OXER1
